Gene list: Mouse peripheral adipocyte 6 months vs 14 months GSE25905 aging:297
Species: Mus musculus
Database: Enrichr library Aging Perturbations from GEO
Study: GSE25905
Set type: genes differentially expressed between older and younger samples
Resource: http://www.ncbi.nlm.nih.gov/geo/

Up-regulated or higher (415):
F13a1, Vwf, 9930111J21Rik2, Fyn, Kcnk6, Gpc3, Hacd4, Emp3, Penk, Mir223, Plau, Parp8, Tmem176a, Cd209f, Cd163, Dab2, Snord33, Cd74, Cxcr3, Arhgap15, Entpd1, Cyba, Nckap1l, Pi16, Cd248,
Cyp2s1, Susd2, Ighm, Lrrc17, Oas2, Mfap5, Igkv6-20, Ly86, Tagln, Scrn1, Tfr2, Bgn, Pdpn, Mgl2, Aspn, Fcna, Ano1, Smoc2, Ifitm3, Apobec3, Cd9, Lama2, Tek, Inpp5d, Cd68,
Pi15, Gpnmb, Dock2, Alox5, Ccr2, Osr1, Gucy1a1, Cd5l, Itgbl1, Pf4, Add3, Tgfbi, D230041D01Rik, Stard9, Jchain, Cdh11, Igkv6-15, Sdc3, Dpep2, Pltp, Arhgef3, Camk1d, Rgs10, Mef2c, Fcgr3,
Dpp4, Tlr8, Pla1a, Slc9a9, Gm21953, Stab1, Itgb2, Ighv1-72, Gja5, Itga4, Fyb1, Plvap, V165-D-J-C mu, Mafb, Cpxm2, Nrros, Ddr2, C1qb, Mmp2, Csprs, Tnxb, Igkv1-135, Nova1, C3ar1, Col6a5,
Slc40a1, Arhgap45, Pcdh18, Il13ra1, A4galt, Cmtm3, Fads2, Crip1, Prrx1, Sfrp2, Myo1f, Aldh1a3, Unc93b1, Rnase6, Tns3, Ehd4, Rgs18, Plxnb2, 6330407A03Rik, Ccr5, Cd48, Ms4a8a, 4933409K07Rik, Crisp1, Rcn3,
Adgre1, Col14a1, Pla2g2d, Dpep1, Mpeg1, Cygb, Rbp1, Cbr2, Tlr7, Lipf, Egfl7, Cd209a, Gimap4, Adcy7, Pdgfrb, Ctsh, Gimap3, Tagap, Mgp, Reps2, Lyz1, Slc29a1, Enpp3, Slco2a1, Slc7a2,
Pkhd1l1, H2-DMb2, Slc25a12, Pip4k2a, Nceh1, Igkv4-80, Gas7, Pdgfd, Igkj1, Cuzd1, Fn1, Gbgt1, Cd84, Gpm6a, Retnla, Kcnt2, Timp2, Sfrp1, Mrc1, Csf1r, Flrt2, Ap1s2, Zfp626, Fndc1, Pde3a,
Igkv9-120, Tnfsf10, Cd37, C1qa, Gas1, Chp2, Olfml2b, Sh3bgrl3, Laptm5, Ccl8, Klhl6, Lfng, Lsp1, Avpr1a, Gm2192, Il33, Abca8a, Lgi2, 4930578G10Rik, Fcgr2b, Ly6d, Frmd4b, Lgmn, Cytl1, Ifi209,
Fxyd5, Rmrp, Coro1a, Arhgap30, Bank1, Lyn, Lyz2, Mzb1, Ptgs1, Rbpj, Ear2, Cyth4, Itga9, Maf, Tmem229b, Cd52, Lum, Edn1, Gm3892, Igk-V1, Sp100, Arhgdib, Vegfc, Ly6a, Fmo2,
Fbln1, Ecm2, Adgrd1, Aoah, Igha, Rtn1, Lcp1, H2-Eb1, Mmp23, Pdgfra, Ang, Clec10a, Agtrap, Spock2, Pisd-ps3, Lvrn, Ecm1, Msr1, Cd209d, Cd79a, Itgam, Gm5431, Fstl1, Selplg, Krt19,
Reln, Gabra3, Gpm6b, Eln, Sfrp4, Tmem119, Pla2g7, Vit, Cybb, Soat1, Plat, Ltbp1, Cck, Plekho1, Gdf10, Mtmr11, Niban1, Pira2, Upk3b, Cfp, Mcpt4, Abca6, Slamf9, Ms4a4d, Mir29c,
Ccl21f, Pla2g4a, Clec4a3, Igkc, Tyrobp, Clec4a1, Cpe, Dact1, H2-Ab1, Cotl1, Ltbp4, Nbl1, Myof, Oasl2, Gm7609, Ptpn6, Apod, Ptpn22, Igfbp6, Mmp14, Fcer1g, Myh11, Gria3, 4930466F19Rik, C1qc,
Tbxas1, Plac9, Igkv1-117, Cd209g, Ms4a6c, Trim30a, Rbm12b2, Zfp521, Themis2, Gm3893, Upk1b, Sema4a, Ms4a4a, Cmah, Ccl6, Naalad2, Galnt15, Hpse, Mir27b, Trim30d, Nfam1, Lpar1, LOC637260, Pamr1, Nkain4,
Tpsb2, Cd34, Arhgap25, Ace, Cd3g, Wfdc17, Cd2, Aldh1a2, Aebp1, Wdfy4, H2-Ob, Cd53, Alox15, Mir103-2, Ms4a1, Abca9, Nxf3, Serping1, H2-Aa, Ccl24, Stard8, Myl9, Eng, Npr1, Axl,
Il2rg, Ccn2, Il10ra, Ighv1-26, Igkv6-23, Cpxm1, Dcn, Dpysl2, Capg, Fcrl2, Ms4a6b, Cxcl13, Syk, Folr2, Scara3, Vcan, Tppp3, Rassf4, Zfp87, Rassf2, Lyve1, Sult1e1, Fmod, Tmem100, Efhd1,
Tmem204, Pcolce, Prcp, Igkv10-96, Antxr1, P2ry6, Pld4, Olfml3, Scara5, Ntn4, Ackr2, Mmrn1, Pira11, Npy1r, Ctss, Ifi205, Ptprc, H2-DMa, Nedd4, Cpa3, Slit2, Ptafr, Dnm1, Meox2, Vsig4,
Fhl5, LOC433053, Wnt2b, Cysltr1, Alox5ap, Ifi30, Igkv4-59, Cd209b, Iglc3, Fbln2, Cfh, Lmo2, Tmsb4x, Ccn3, Cd109

Down-regulated or lower (185):
Acot4, Acp1, Adamts4, Adamts1, Adcy5, Adm, Aff1, Ahsp, Angptl4, Apold1, Arid5b, Arxes1, Arxes2, Atf3, B230325K18Rik, Bach1, BC023105, Birc2, Btg2, Ca2, Camp, Casp4, Ccl2, Ccl3, Ccl4,
Ccl7, Ccn1, Ccnl1, Cd14, Cd177, Cebpb, Cebpd, Cenpu, Ces1f, Chil3, Chka, Cish, Cldn13, Clec4e, Cpeb2, Csrnp1, Cxcl1, Cxcl10, Cxcl2, Cxcl9, Dhx40, Dnajb1, Dnajb4, Dusp10, E030011O05Rik,
Egr1, Egr2, Eid3, Enc1, Etv3, F3, Fabp9, Fam110c, Fam13a, Fbf1, Fbxo30, Fdx1, Fgf10, Fos, Fosb, Fosl2, Frat2, G530011O06Rik, Gadd45a, Gadd45b, Gadd45g, Garin1a, Gclc, Rgs16, Gem,
Gm10754, Gpr152, Gypa, H1f2, Hbegf, Hcar1, Hcar2, Hilpda, Hk2, Hmgn5, Hmox1, Ier2, Ier3, Ier5, Ifrd1, Igf2bp2, Il1b, Il6, Irf1, Irs2, Itpkc, Jun, Junb, Kcnj2, Kdm6b,
Klf6, Lncenc1, Lsmem1, Ltf, Maff, Mmp19, Mmp8, Mpo, Mrpl38, Mt2, Nav3, Nfil3, Nfkbia, Nfkbiz, Ngp, Nlrp3, Noct, Myc, Nr4a1, Nrip1, Olr1, Optc, Id3, Osgin1, Pabpc1l,
Pdk4, Phlda1, Pmp2, Polg2, Ppp1r15a, Prg2, Prtn3, Ptges, Ptgs2, Ptx3, Pvr, Pxdc1, Rcan1, Rel, Retnlg, Rhag, Rhd, Rnd1, Rnd3, Rnf125, Zfp36, Rnf149, Rnf19b, S100a8, S100a9,
Sbno2, Sdc4, Sele, Selp, Serpine1, Slc22a5, Slc25a25, Slc4a1, Slc4a7, Slc7a11, Snora28, Socs3, Sowahc, Srxn1, Sucnr1, Tas2r143, Thbs1, Tiparp, Tnc, Tnf, Tnfaip3, Tnfaip6, Tnfrsf12a, Trem1, Trem3,
Trib1, Trpv2, Tsc22d2, Txnrd1, Uap1, Vasn, Vegfa, Zbtb10, Zc3h12a, Zfand5
